# CPC006 JHUEM2 6H-temsirolimus [ci779]-10.0

Organism: Homo sapiens
Source: Enrichr library LINCS L1000 Chem Pert
Set type: genes differentially expressed after treatment with a drug or compound
Resource: https://clue.io/

Up-regulated or higher (100):
- NPEPL1 (aminopeptidase like 1)
- FERMT2 (FERM domain containing kindlin 2)
- NEU2 (neuraminidase 2)
- UCP3 (uncoupling protein 3)
- ODR4 (odr-4 GPCR localization factor homolog)
- JUN (Jun proto-oncogene, AP-1 transcription factor subunit)
- AOX1 (aldehyde oxidase 1)
- KIF18B (kinesin family member 18B)
- TBC1D1 (TBC1 domain family member 1)
- COL4A3 (collagen type IV alpha 3 chain)
- IGF2BP2 (insulin like growth factor 2 mRNA binding protein 2)
- RTN3 (reticulon 3)
- MSX1 (msh homeobox 1)
- HUNK (hormonally up-regulated Neu-associated kinase)
- ASRGL1 (asparaginase and isoaspartyl peptidase 1)
- KNG1 (kininogen 1)
- HAVCR1 (hepatitis A virus cellular receptor 1)
- TJAP1 (tight junction associated protein 1)
- TNFRSF25 (TNF receptor superfamily member 25)
- ATP2A3 (ATPase sarcoplasmic/endoplasmic reticulum Ca2+ transporting 3)
- HUS1 (HUS1 checkpoint clamp component)
- PTGDR (prostaglandin D2 receptor)
- OXA1L (OXA1L mitochondrial inner membrane insertase)
- ARHGAP33 (Rho GTPase activating protein 33)
- COPS8 (COP9 signalosome subunit 8)
- DTNA (dystrobrevin alpha)
- TM9SF1 (transmembrane 9 superfamily member 1)
- MVP (major vault protein)
- NCR3 (natural cytotoxicity triggering receptor 3)
- MTMR7 (myotubularin related protein 7)
- BRD3OS (BRD3 opposite strand)
- IL27RA (interleukin 27 receptor subunit alpha)
- CEP76 (centrosomal protein 76)
- DTX2 (deltex E3 ubiquitin ligase 2)
- CDH3 (cadherin 3)
- KCTD7 (potassium channel tetramerization domain containing 7)
- FTSJ1 (FtsJ RNA 2'-O-methyltransferase 1)
- ABCC5 (ATP binding cassette subfamily C member 5)
- PKP3 (plakophilin 3)
- H2BC8 (H2B clustered histone 8)
- NBR1 (NBR1 autophagy cargo receptor)
- AURKA (aurora kinase A)
- MPZL1 (myelin protein zero like 1)
- KCNJ1 (potassium inwardly rectifying channel subfamily J member 1)
- EI24 (EI24 autophagy associated transmembrane protein)
- PCLAF (PCNA clamp associated factor)
- PPFIBP2 (PPFIB scaffold protein 2)
- KAZALD1 (Kazal type serine peptidase inhibitor domain 1)
- HTR3A (5-hydroxytryptamine receptor 3A)
- ZNF132 (zinc finger protein 132)
- NR0B2 (nuclear receptor subfamily 0 group B member 2)
- CLCNKB (chloride voltage-gated channel Kb)
- MAP2K2 (mitogen-activated protein kinase kinase 2)
- AKAP13 (A-kinase anchoring protein 13)
- IDUA (alpha-L-iduronidase)
- KLHL27 (kelch like family member 27)
- DICER1 (dicer 1, ribonuclease III)
- CMAS (cytidine monophosphate N-acetylneuraminic acid synthetase)
- RPA1 (replication protein A1)
- DNAJC6 (DnaJ heat shock protein family (Hsp40) member C6)
- TCP10L3 (t-complex 10 like 3 (pseudogene))
- REEP4 (receptor accessory protein 4)
- PPIA (peptidylprolyl isomerase A)
- OR1D2 (olfactory receptor family 1 subfamily D member 2)
- C2CD5 (C2 calcium dependent domain containing 5)
- ULK2 (unc-51 like autophagy activating kinase 2)
- IGHMBP2 (immunoglobulin mu DNA binding protein 2)
- CBLL1 (Cbl proto-oncogene like 1)
- LRPAP1 (LDL receptor related protein associated protein 1)
- HNRNPA3 (heterogeneous nuclear ribonucleoprotein A3)
- LMX1B (LIM homeobox transcription factor 1 beta)
- CDC42EP4 (CDC42 effector protein 4)
- IFNW1 (interferon omega 1)
- MIF (macrophage migration inhibitory factor)
- CCND2 (cyclin D2)
- CXCR5 (C-X-C motif chemokine receptor 5)
- GUF1 (GTP binding elongation factor GUF1)
- BTF3P11 (basic transcription factor 3 pseudogene 11)
- DDX28 (DEAD-box helicase 28)
- MEIS3P1 (Meis homeobox 3 pseudogene 1)
- NR4A3 (nuclear receptor subfamily 4 group A member 3)
- OGT (O-linked N-acetylglucosamine (GlcNAc) transferase)
- SIRT3 (sirtuin 3)
- RANBP9 (RAN binding protein 9)
- IL17RC (interleukin 17 receptor C)
- ATP2B1 (ATPase plasma membrane Ca2+ transporting 1)
- NOX4 (NADPH oxidase 4)
- CD40 (CD40 molecule)
- MT1G (metallothionein 1G)
- DKFZP434A062 (uncharacterized LOC26102)
- GABRB3 (gamma-aminobutyric acid type A receptor subunit beta3)
- NR0B1 (nuclear receptor subfamily 0 group B member 1)
- XBP1 (X-box binding protein 1)
- POLE2 (DNA polymerase epsilon 2, accessory subunit)
- NOX5 (NADPH oxidase 5)
- ABR (ABR activator of RhoGEF and GTPase)
- CDC14A (cell division cycle 14A)
- GRB7 (growth factor receptor bound protein 7)
- CALU (calumenin)
- GPD2 (glycerol-3-phosphate dehydrogenase 2)

Down-regulated or lower (63):
- GABRA4 (gamma-aminobutyric acid type A receptor subunit alpha4)
- LIPA (lipase A, lysosomal acid type)
- DSG2 (desmoglein 2)
- PDIA6 (protein disulfide isomerase family A member 6)
- AQP1 (aquaporin 1 (Colton blood group))
- NAXD (NAD(P)HX dehydratase)
- FPGS (folylpolyglutamate synthase)
- CBFA2T2 (CBFA2/RUNX1 partner transcriptional co-repressor 2)
- CENPM (centromere protein M)
- CCL19 (C-C motif chemokine ligand 19)
- CD55 (CD55 molecule (Cromer blood group))
- BATF (basic leucine zipper ATF-like transcription factor)
- CDK16 (cyclin dependent kinase 16)
- ESRRA (estrogen related receptor alpha)
- ATRX (ATRX chromatin remodeler)
- CR2 (complement C3d receptor 2)
- CSRNP2 (cysteine and serine rich nuclear protein 2)
- C6orf62 (chromosome 6 open reading frame 62)
- ARHGAP28 (Rho GTPase activating protein 28)
- EEF1D (eukaryotic translation elongation factor 1 delta)
- DCUN1D4 (defective in cullin neddylation 1 domain containing 4)
- GGTLC2 (gamma-glutamyltransferase light chain 2)
- COL18A1 (collagen type XVIII alpha 1 chain)
- GSK3A (glycogen synthase kinase 3 alpha)
- CAPNS1 (calpain small subunit 1)
- PRKACA (protein kinase cAMP-activated catalytic subunit alpha)
- EHD1 (EH domain containing 1)
- CD84 (CD84 molecule)
- ANKRD36BP2 (ankyrin repeat domain 36B pseudogene 2)
- EML3 (EMAP like 3)
- CYP2A7 (cytochrome P450 family 2 subfamily A member 7)
- CD200 (CD200 molecule)
- ATXN7L1 (ataxin 7 like 1)
- DHRS9 (dehydrogenase/reductase 9)
- IFNA2 (interferon alpha 2)
- ARRB2 (arrestin beta 2)
- ARHGAP35 (Rho GTPase activating protein 35)
- APOC4 (apolipoprotein C4)
- RAB11B (RAB11B, member RAS oncogene family)
- CAPRIN2 (caprin family member 2)
- TCERG1 (transcription elongation regulator 1)
- CIB2 (calcium and integrin binding family member 2)
- ADAMTS2 (ADAM metallopeptidase with thrombospondin type 1 motif 2)
- CASP2 (caspase 2)
- ATRN (attractin)
- DEPDC5 (DEP domain containing 5, GATOR1 subcomplex subunit)
- DYNLL1 (dynein light chain LC8-type 1)
- FAM13A (family with sequence similarity 13 member A)
- CA12 (carbonic anhydrase 12)
- PNKP (polynucleotide kinase 3'-phosphatase)
- HDGFL3 (HDGF like 3)
- BRCA2 (BRCA2 DNA repair associated)
- CCDC40 (coiled-coil domain 40 molecular ruler complex subunit)
- EVA1B (eva-1 homolog B)
- IGFBP2 (insulin like growth factor binding protein 2)
- ADAM20 (ADAM metallopeptidase domain 20)
- BMP7 (bone morphogenetic protein 7)
- CHMP6 (charged multivesicular body protein 6)
- CPS1 (carbamoyl-phosphate synthase 1)
- GRN (granulin precursor)
- IGFBP3 (insulin like growth factor binding protein 3)
- ASGR2 (asialoglycoprotein receptor 2)
- ANKRA2 (ankyrin repeat family A member 2)
